Gene list: LJP007 PC3 24H-NVP-TAE226-1.11
Species: Homo sapiens
Database: Enrichr library LINCS L1000 Chem Pert
Set type: genes differentially expressed after treatment with a drug or compound
Resource: https://clue.io/

Up-regulated or higher (57):
LTF, AKR1B10, LSP1, SLC38A2, AKR1C3, JCHAIN, FHL1, CST3, EXOSC4, PRDX4, MFAP5, HAPLN1, FLI1, BASP1, IGKV1-5, HLF, LYPLA1, FASN, LGALS3BP, SST, TWIST1, XIST, FAM30A, AKR1C2, TSKU,
KRT6B, FEZ1, VNN1, VDAC1, GAS7, CCDC92, MZB1, SLC16A1, SLC6A8, GRN, VTCN1, GLA, TFAP2A, TSPAN13, MMD, RBP4, TCF4, LYZ, CXCL10, RNF128, DUSP6, HSP90B1, TCFL5, KRT19, TIMP3,
PYCARD, MYB, MARCKS, IGHD, LPL, FST, SNX7

Down-regulated or lower (35):
DUSP22, COL18A1, LRP4, LIMCH1, HAT1, HBB, EMP2, TCIM, NEBL, ARL4A, BPHL, ZFP36L1, HLA-DQB1, EMP1, ALDH1A2, IGFBP5, MATN2, FBXL12, CAST, PIGB, SCNN1A, FGF13, TACC2, TSPAN8, MGP,
POLR2I, MTUS1, PAPSS2, TUBB2A, NR2F1, NR2F2, AQP3, HSD11B2, RPS4Y1, RAD51C
